# Facilitates Patient Glioblastoma Gbm GSE82183 1

Organism: Homo sapiens
Source: Enrichr library RNAseq Automatic GEO Signatures Human
Set type: genes differentially expressed between conditions of a GEO RNA-seq study

Up-regulated or higher (250):
ABHD14B, AC024560.3, AC141586.5, ACAD8, ACHE, ACSS1, ACVR1, ADA, ADD1, ADM, AGPAT3, AHDC1, AKIRIN1, AKT3, AMER1, AMMECR1, AP5Z1, APPL2, AQR, ARHGAP26, ARID3B, ARPC3, ASXL2, ATF6B, ATP2B1,
ATP6AP1, ATP6V1B2, ATP6V1G1, B3GALT1, B4GALT1, BAZ2A, BDH1, BEAN1, BEX1, BMERB1, BRK1, BSN, C6orf120, C8orf33, CABLES2, CASP2, CCDC136, CCNJL, CCNT2, CDH4, CFDP1, CHD7, CLDN12, CMTM3, CMTM6,
COX7C, CPOX, CREBBP, CUL3, DDOST, DDX20, DNAAF9, DNAJC21, DNAJC27, DOLK, DOT1L, DUSP16, DUSP22, DUSP5, EIF4E2, ELOA, ERMAP, ETV5, FAM171A2, FBXW7, FNIP2, FOXD4L1, FURIN, GALNT1, GFOD2,
GLG1, GLI3, GNS, GPR157, GRM4, GRN, GTF2E2, GXYLT1, HCN2, HIC2, HMGB2, HMGN1, IER3IP1, IGF2R, IL6R, IQCE, IRF2BPL, ISG20L2, JADE2, KCNC1, KDM3A, KDM4A, KDM5B, KHDRBS1, KHSRP,
KIAA0319L, KIT, KLF13, LBR, LDLRAP1, LGMN, LHFPL2, LIMK1, LIPA, LPCAT1, LRIF1, LRP11, LRP3, LRRC58, LRRC8A, MAGT1, MAML1, MAN2A1, MAPK8IP1, MAPK8IP2, MAPKAPK5, MEF2D, MEX3B, MFHAS1, MGAT4B,
MKNK2, MRPS6, MTCL2, MTF2, MTMR9, MUL1, MVB12B, MXD4, MYD88, N4BP1, NCKAP5L, NEK6, NFATC2IP, NINJ1, NKX3-2, NPTXR, NRIP1, OSBPL8, OSTC, OTUD1, PAPLN, PBXIP1, PCDH19, PCDHB5, PCGF3,
PCSK5, PCTP, PDIA4, PDIA6, PER2, PEX11B, PHC2, PHF12, PHF6, PHLPP2, PI4K2B, PIGZ, PIK3R2, PIP4P2, PLAGL2, PLBD2, PLEKHO2, PLXNA1, PMF1, POFUT1, PPP1R37, PPP6R1, PRKAR2A, PUDP, PURB,
RAB40B, RABL6, RALGDS, RALGPS2, RAMAC, RCE1, REXO1, RGS2, RIC1, RPIA, RPS6KA3, RRAGD, RYBP, SAP30L, SCYL3, SDF4, SDHAF1, SEC61A1, SERPINH1, SF3B1, SFXN1, SFXN3, SKP2, SLC25A44, SLC2A4RG,
SLC35D2, SLC38A9, SLC41A3, SLC43A2, SLC4A8, SLC7A6, SLC9A6, SMPD1, SNRK, SNX2, SOX11, SRP14, SRPRB, STAT5B, STT3B, STX1A, SUSD5, SYP, TADA2B, TAF5L, TAFA5, TMBIM6, TMCC1, TMED8, TMEM198,
TMEM50B, TNRC6C, TRIM24, TSC22D2, TSC22D3, TSC22D4, TULP3, UBN1, UGGT1, UQCC1, USP30, WDR37, WEE1, WNK2, YIPF1, ZBTB34, ZBTB39, ZCCHC10, ZCCHC14, ZCCHC3, ZCRB1, ZFPM1, ZNF275, ZNF516, ZNF618

Down-regulated or lower (250):
ABCD3, ABI1, ACADM, ACOX3, ACSL3, ACTR2, ADAT1, ADI1, AGBL5, AGGF1, ALDOA, ANP32E, ANXA1, AP1G1, APH1A, APPL1, ARL8B, ARPIN, ARPP19, ATRN, B4GALT6, BCAS2, BIRC2, BLOC1S6, BNIP2,
BRCC3, BROX, C1orf174, CAPZA1, CAST, CCDC92, CD2AP, CD302, CDC42, CDC42SE1, CEPT1, CERS2, CILK1, CLASP2, CLCC1, CLN5, CLPX, CMTM4, COMMD2, COMMD6, CXorf38, CYFIP1, CYTL1, DCAF6, DENND10,
DPP8, DTD2, DVL1, EAF1, EARS2, ECHDC1, EDEM1, ELK3, ELOC, ENOPH1, EPN2, ERO1A, FAM114A2, FAM168B, FAM20B, FAM32A, FBXO28, FBXO8, FDX1, FILIP1L, FKBP5, FUCA2, GALK2, GASK1B, GBP1,
GK5, GNL3, GPD1L, GRAMD1B, GRB2, HDDC2, HEPH, HIF1A, HINT3, HSD17B4, HSP90AA1, HSP90AA6P, HSP90AB1, HSP90AB2P, IFT56, IGFBP5, IL13RA1, IMP4, IMPACT, KBTBD2, KCTD11, KIF2A, KIF3A, KRR1, LAMA1,
LAMTOR5, LANCL1, LARS1, LDHA, LDHAP3, LDHAP7, LRRC37A16P, LYPLA1, M6PR, MAN1A2, MAP1LC3B, MAP3K7, MAP4, MAPK9, MAT2B, MCL1, MCUR1, ME2, MFAP3, MIMS2, MLEC, MOB1B, MOCS2, MRPL15, MTDH,
MTM1, MYL6B, NAA15, NECAP2, NEDD1, NEDD4, NHP2, NKAPD1, NLN, NME1, NME1-NME2, NRAS, NSUN4, NUDCD2, NUMBL, NUP43, NXPE3, NXT2, OPTN, PAFAH1B2, PAPOLA, PDK1, PDP2, PEX12, PGM3,
PHAX, PIGB, PON2, PPP1CC, PPP1R2, PRDX3, PRELID3B, PRKAB1, PRKAG1, PRR13, PSME3, PSME3IP1, PTGFRN, PTK2, PTPN11, RAB14, RAB29, RAB31, RAB5A, RANBP3, RAP2A, RAP2C, RBM24, RBM8A, RMDN1,
RNF170, RPL31, RPL35A, RPL36A, RPL38, RPL7, RPL7L1, RPL8, RPS6KA6, RRP15, RSU1, RTCA, RUFY2, SAMD8, SAR1A, SCAMP3, SCAMP4, SEC13, SEC62, SEH1L, SEPTIN8, SESTD1, SETD7, SKIL, SLC16A4,
SLC2A1, SLC35A5, SLC38A2, SNF8, SNN, SNX24, SPA17, SPAG1, SPPL2A, SPTLC1, STIMATE, STK38, STMP1, STX12, STXBP3, SUPT4H1, TAF2, TBC1D19, TCP11L2, TFE3, THUMPD1, TIPARP, TMCO4, TMEM167A, TMEM220,
TMX2, TOMM20, TOMM22, TPI1, TRIM6, TSN, UBE2N, UBE2W, UBE4A, UBL3, USP46, VAMP3, VAMP5, VCAN, VMA21, VTA1, WASF2, WDCP, WDFY1, WDR26, YIPF6, YPEL3, ZBED1, ZFYVE27, ZNF664

Study: GSE82183
